Organism: Homo sapiens
Source: Harmonizome dataset Tahoe Therapeutics Tahoe 100M Perturbation Atlas
Set type: drug perturbation
Association: gene-drug perturbation associations by differential expression of gene following drug perturbation
Measurement: gene expression by RNA-seq

Increased expression (100):
- FTH1 (ferritin heavy chain 1)
- SMAD3 (SMAD family member 3)
- MT2A (metallothionein 2A)
- VEGFA (vascular endothelial growth factor A)
- DSCAM (DS cell adhesion molecule)
- HIF1A (hypoxia inducible factor 1 subunit alpha)
- VIM (vimentin)
- AKAP12 (A-kinase anchoring protein 12)
- CTNND1 (catenin delta 1)
- EEF2 (eukaryotic translation elongation factor 2)
- ARHGAP5 (Rho GTPase activating protein 5)
- NPC1 (NPC intracellular cholesterol transporter 1)
- RPS19 (ribosomal protein S19)
- RPL7A (ribosomal protein L7a)
- DOCK5 (dedicator of cytokinesis 5)
- ADM (adrenomedullin)
- RPL4 (ribosomal protein L4)
- RPS6 (ribosomal protein S6)
- RAB27B (RAB27B, member RAS oncogene family)
- MAP4K4 (mitogen-activated protein kinase kinase kinase kinase 4)
- TMSB4X (thymosin beta 4 X-linked)
- GNA12 (G protein subunit alpha 12)
- CLTC (clathrin heavy chain)
- SREBF2 (sterol regulatory element binding transcription factor 2)
- RPL23 (ribosomal protein L23)
- SETD5 (SET domain containing 5)
- MINDY2 (MINDY lysine 48 deubiquitinase 2)
- MYC (MYC proto-oncogene, bHLH transcription factor)
- PTMA (prothymosin alpha)
- EGFR (epidermal growth factor receptor)
- GAPDH (glyceraldehyde-3-phosphate dehydrogenase)
- HIPK2 (homeodomain interacting protein kinase 2)
- OGA (O-GlcNAcase)
- CALR (calreticulin)
- SEC23A (SEC23 homolog A, COPII component)
- GPAT3 (glycerol-3-phosphate acyltransferase 3)
- HIVEP2 (HIVEP zinc finger 2)
- FLNB (filamin B)
- SRRM2 (serine/arginine repetitive matrix 2)
- ITGA2 (integrin subunit alpha 2)
- ANKRD36 (ankyrin repeat domain 36)
- CNOT12 (CCR4-NOT transcription complex subunit 12)
- BACE2 (beta-secretase 2)
- GLCCI1 (glucocorticoid induced 1)
- RPS17 (ribosomal protein S17)
- MMP2 (matrix metallopeptidase 2)
- SDC4 (syndecan 4)
- GSK3B (glycogen synthase kinase 3 beta)
- EIF4H (eukaryotic translation initiation factor 4H)
- EIF1 (eukaryotic translation initiation factor 1)
- ATP2B4 (ATPase plasma membrane Ca2+ transporting 4)
- SMURF1 (SMAD specific E3 ubiquitin protein ligase 1)
- BHLHE40 (basic helix-loop-helix family member e40)
- THOC2 (THO complex subunit 2)
- RPL34 (ribosomal protein L34)
- MAD1L1 (mitotic arrest deficient 1 like 1)
- DUSP5 (dual specificity phosphatase 5)
- AGFG1 (ArfGAP with FG repeats 1)
- GOLGA4 (golgin A4)
- DAAM1 (dishevelled associated activator of morphogenesis 1)
- NAV2 (neuron navigator 2)
- OS9 (OS9 endoplasmic reticulum lectin)
- SUPT5H (SPT5 homolog, DSIF elongation factor subunit)
- RBM25 (RNA binding motif protein 25)
- EHBP1L1 (EH domain binding protein 1 like 1)
- RNF149 (ring finger protein 149)
- MYH9 (myosin heavy chain 9)
- TPR (translocated promoter region, nuclear basket protein)
- ACTG1 (actin gamma 1)
- SF3A1 (splicing factor 3a subunit 1)
- ARRDC3 (arrestin domain containing 3)
- TMED9 (transmembrane p24 trafficking protein 9)
- ANGPTL4 (angiopoietin like 4)
- PRRC2C (proline rich coiled-coil 2C)
- DLGAP4 (DLG associated protein 4)
- MAFK (MAF bZIP transcription factor K)
- HLA-C (major histocompatibility complex, class I, C)
- PCNX1 (pecanex 1)
- TRPC4AP (transient receptor potential cation channel subfamily C member 4 associated protein)
- LUZP1 (leucine zipper protein 1)
- GIGYF2 (GRB10 interacting GYF protein 2)
- RPL9 (ribosomal protein L9)
- CPNE1 (copine 1)
- RPL12 (ribosomal protein L12)
- POLR2A (RNA polymerase II subunit A)
- KSR1 (kinase suppressor of ras 1)
- BRD4 (bromodomain containing 4)
- SUPT6H (SPT6 homolog, histone chaperone and transcription elongation factor)
- ITCH (itchy E3 ubiquitin protein ligase)
- ANXA10 (annexin A10)
- DAB2 (DAB adaptor protein 2)
- HLA-B (major histocompatibility complex, class I, B)
- SAMD4A (sterile alpha motif domain containing 4A)
- SPAG5 (sperm associated antigen 5)
- KLF7 (KLF transcription factor 7)
- FNBP4 (formin binding protein 4)
- FAM20C (FAM20C golgi associated secretory pathway kinase)
- CEP250 (centrosomal protein 250)
- ARHGAP42 (Rho GTPase activating protein 42)
- ZEB2 (zinc finger E-box binding homeobox 2)

Decreased expression (100):
PDE4D HSPA5 CD55 FNDC3B CAMK1D NAMPT FN1 GRB10 ERO1A RBM39 DDIT3 GPRC5A GPC6 DPYD ABL2 RAD51B SDK1 STAT1 DLG1 ERRFI1 SOD2 NCOA7 DST ARIH1 RBPJ
PHLDA1 ABCA1 PCBP2 VMP1 MEF2A RABGEF1 JMJD1C MAML2 GNGT1 EGR1 SERPINE1 NRG1 ELL2 PARD3 PSD3 PDIA3 NFKBIZ CDH13 ZNF292 PNPT1 IMMP2L MSRB3 ZSWIM6 TBL1XR1 PTGS2
MAML3 UBR5 USP3 ASPH KDM3A PARP8 ASH1L CANX HMGA2 LRMDA FOS ARF4 IGFBP3 EHBP1 MAGI2 SAMD9 MECOM VCL RIOK3 TRA2A NDRG1 CACNB4 GLIS3 NEDD4L BLZF1
FAM13A PLOD2 EXOC4 RAB1A CD44 ETV6 FOSB EZR HBP1 STC1 RPS6KA3 MYCBP2 TXNRD1 HNRNPC ENO1 YME1L1 ASCC3 ZEB1 ATXN1 EDIL3 MLLT3 PHF21A SCD RLF KDM2A

Gene list: Delamanid_NCI-H1792
Delamanid perturbation in NCI-H1792 cell line (Tahoe Therapeutics)
